CB-69-DJ58_1uM
Homo sapiens, Harmonizome dataset NIBR DRUG-seq U2OS MoA Box Gene Expression Profiles

Dose=1uM, Midafotel, NMDA Antagonists targeting GRIN1 (Novartis, 6435801)

Link: https://pubchem.ncbi.nlm.nih.gov/compound/6435801
Set type: drug perturbation
Association: gene-drug perturbation associations by differential expression of gene following drug perturbation
Measurement: gene expression by RNA-seq

Increased expression (1):
- CRYAB (crystallin alpha B)

Decreased expression (4):
LMAN2L, SLC25A11, HSPA5, CTNNBIP1
